HSPE1
Homo sapiens, CM4AI KOLF21J CRISPRi Gene Perturbation Atlas, Harmonizome

Up-regulated genes (354):
MAPRE3, ARHGAP42, ZNF883, PPP1R37, FAM151B, C5orf47, FGD3, ZNF664-RFLNA, STYK1, D2HGDH, ABHD8, SNRNP35, MRPL15, ZNF736, NLK, JMJD7, DNAH9, SLC25A42, MLLT6, MYF6, CFAP44, LMNB2, KCTD12, PSMB9, ARMH1,
SLC7A10, CD200R1, STAMBPL1, ATXN10, RGS19, FJX1, EZH1, EIF1AD, PSMD12, HOMER3, RPUSD4, AMIGO1, IRF1, TEDC1, TNFRSF11A, APRT, ZFP37, CAPN6, SRSF9, DNAJB9, OR2F1, TSSK3, CAV2, GCH1, ZNF227,
DEMA1, SEMA3F, SCN4B, ZEB1, PHF11, CLDN20, WDR41, RFLNB, ABHD13, PKIB, SH3BP5L, ZNF460, SFR1, SLC43A1, SLC22A5, VIPR2, TMEM238, EFNB3, MED12, FSD2, NNAT, PKD1, ACSF3, C4orf36, P4HA2,
ZNF615, KATNA1, SHOC1, CUBN, ABCB7, CELF4, TRMT13, LHFPL7, FCHSD1, ZNF606, PYCARD, DRG2, ZDHHC23, LRP3, RNF25, SLC7A7, GABBR2, RALGDS, SGK1, RAD50, RWDD2B, SLC15A1, SBK1, IL33, PRH1-TAS2R14,
FAM162A, TNMD, POPDC1, PDIK1L, B3GALT4, PCNA, CAVIN4, USP2, ADGRB1, OPHN1, RCAN1, MTRF1, GPR34, FAN1, KBTBD11, ADAM28, GLB1L, H2AC4, CFAP77, TMEM74, FAAP24, ZP3, SCRG1, C4orf33, ADAMTS18,
ENPEP, CHRM5, OTUB1, SLC15A2, GON7, USP39, ANKDD1B, HFE, ADGRE5, SPIN4, GPLD1, CDK15, TNNC1, AIF1, GRM2, TPH2, SLC10A1, SLC14A1, ZNF30, IMPA1, PAQR4, IGF2BP3, GMPPA, GUCA1A, ZNF329,
ELP6, GPR157, RHOBTB1, NXT2, ARSI, PLPP1, ZNF490, LASP1NB, PCDHGA9, YARS2, HTRA3, CACNA2D4, RNF146, MED8, REC8, TSBP1, TSKU, USP49, PROS1, FBXO24, CRY1, CCNP, OLIG3, MGARP, P3H3,
BTG2, PDGFRA, PIP4P1, CCT6B, GDF15, MEIS2, C4orf50, ICAM1, IKBIP, C1orf21, TRMT9B, CFAP53, CLN5, CCDC22, WDR45, MTF1, SEC14L4, TSPYL5, HDAC1, PSTPIP2, SLC10A3, MAP3K6, SLC2A4RG, LDHD, H2BC9,
CC2D1A, CDKL2, RLIG1, AXIN2, MYCBPAP, STARD4, GLA, MZT2A, KLHL12, ANKRD49, MGAM, EEF1AKMT4, CNKSR1, PJVK, CKMT2, PXK, BLOC1S6, RSPO3, OTX2, SPSB3, ZNF578, ACRV1, MEGF9, PRDM14, ST3GAL5,
ADCY7, MED14, CES3, LOXL3, ALOX5, HEMK2, ATAT1, PNMT, TMEM43, CLIC6, CR1L, MTUS2, DOK4, RHOBTB2, ZFAND2A, LAYN, NRBP2, VAMP5, SPTB, INPP5E, UPRT, TRAPPC12, CRLF1, USP4, ADTRP,
ENO4, FITM2, BTN2A2, AIFM3, ICAM3, DMPK, PIGM, PFKFB1, ITPKC, TFAP4, NGLY1, C19orf85, ARID5A, TULP1, FAT4, STBD1, KLF9, SMUG1, LAMA4, C6orf136, GCNT2, DMC1, NOVA1, MIF, ZNF536,
SERPINF1, SUSD6, DTX3L, PHYHIP, IQSEC3, C2CD5, ADO, GSTM4, RABIF, KCNK9, KIFC2, USP6, PRODH, OXT, KIF19, CCDC120, SLC15A5, TIGD2, WWC1, SETD5, ZNF860, HSCB, RUMY2, ZNF354B, CCND3,
ELN, IPCEF1, C19orf44, CACNG6, POTEJ, GREB1L, ASPG, CXCL5, SAXO1, DDX19B, PMS2, CES2, CD96, MATCAP1, SLC12A1, KCTD2, LIAT1, SH2D2A, ARHGEF28, H2BC5, FASTKD5, LINS1, RIC3, CDH22, HSD17B8,
ADAMTSL1, PLXDC1, DAZL, TRPV4, ILDR1, PRKAR2A, DUSP29, SLC5A12, ZNF16, PLEKHD1, TRPT1, CDH9, GTF2IRD1, KCNAB2, RBM45, PLEKHM3, C2CD4C, GINS3, MCUR1, ATP10D, DMAC2, RIT2, MINAR1, DDIT4L, CDK6,
TIPE3, GSTT2, MEOX2, MRPL41
